FGFR1 knockdown 96h PC3
Homo sapiens, Enrichr library L1000 Kinase and GPCR Perturbations

Set type: genes differentially expressed after knockdown, knockout, mutation or overexpression of the named gene
Resource: https://clue.io/

Up-regulated or higher (300):
SMG7-AS1, NR5A1, PRKN, RPL6, LARGE1, RPL24, ZNF749, PLA2R1, SPATA6L, FOXD3, CLDN14, SNTB2, RPL36A, MIP, RAVER2, ELOA, NOS3, CDC5L, SOX30, RPSA, CPLX2, CNTN5, MEAK7, PCDHGC3, DGKB,
RPLP1, IFNA8, RAPSN, TRPC5, RPS24, OTUD7B, C13ORF41, RPS15, PRDM16, ZNF41, A4GALT, RPS18, HTR6, TMSB10, FAM182B, CACNA2D1, SPTLC3, ZNF80, RPL27, LOC100129648, SNX13, CUL3, H4C13, RMND5A, KCNH1,
AFF4, SLC66A3, CCNK, ATXN3, MC5R, ATP5F1B, ULBP1, CCDC144A, PPP2R2A, EMSY, ATXN3L, EEA1, TUBA1C, STAMBP, TBX1, RPS23, ELAC1, TLL2, AFDN, CDY1, GLRA3, ALDOA, RNF31, RPL7A, F2RL2,
LINC00837, POU2F3, SCUBE3, ANKS1B, RO60, GRN, CDH9, GTPBP1, ESRRB, HTR7P1, GABRG3, PPIAL4A, ICAM5, NEU2, ZNF214, TEX13A, CABP2, SRPK2, GAPDH, LOC1720, PIWIL1, LOC57399, ZNF556, TRMT44, PDPK1,
CYTH3, ADRA1A, ANKRD36BP2, TRPC3, TSBP1, ARFGEF2, MCF2L2, RPS13, XIST, RPL36AL, LRTM1, RAB6A, MYO3A, ZNF234, HP, RS1, TSKS, CYP2A7P1, RNF17, FBXO4, ZXDB, SH3BGRL3, CCL23, TEX12, FSCN2,
NCOR2, HES2, RPS15A, NEUROG3, SNX16, GNRH1, KRT36, MYF5, DLGAP2, DUX4L8, RPL30, VHL, CFL1, GAGE1, ZNF254, RPS27, ATP1B4, GRM5, UCP1, RPS27A, PHF3, TNP2, CCDC121, ADAM5, ENTPD2,
CBARP, LZTS1, RPS4Y1, RABEP1, ZNF780B, SMOX, GCM1, FZR1, ZNF654, DDX4, GRIK4, RPS10, AP4E1, GUCY2F, FRMPD4, RPL21, ADAM3A, POU4F3, SF3A1, STAMBPL1, DOCK5, KRT35, MASP2, DDX10, RPS6KA6,
FAS, CTAGE11P, DIAPH2-AS1, VPS50, SP3P, ATP8B3, RAD21L1, KIN, PPP4R4, NECTIN1, TBC1D29P, NPC1L1, DMRT1, SPATA1, LPAL2, CNKSR2, MT2A, KHDRBS2, GLRA1, DKFZP434C153, CNOT4, SYNJ1, USH2A, FBXW10B, RPL23A,
PDX1, MTMR7, MYO5A, PKD2L2, HRH4, AIPL1, GPR25, IL23A, LINC00474, KRTAP9-9, PAPOLB, GCNT4, STAM2, CDH20, NSUN7, SP100, SIPA1L3, TP53AIP1, TLL1, SAA3P, MYH8, CYSLTR1, TRPM1, H2BC11, SQSTM1,
ZNF81, FAM13C, ZNF385D, CASS4, RPGRIP1, BTF3P11, RFPL1, EEF1A1, NPVF, GTPBP10, MORC1, RFX3, RPL29, DLX6, GCKR, AUTS2, LOC257152, ADCY10, JPH3, OR7C1, TLE6, BLZF1, ZNF471, MROH9, RPLP0,
ELL, CFAP68, RPL41, TECTA, TIGD6, CDKL1, POLR2A, TRPV5, ELOA2, PCDHB17P, ZFP2, UBC, CDKN2A-AS1, PKM, GRIP1, UBQLN3, MGC4859, PDE6C, ABCB9, OTUD4, RPL32, DCC, KCNV2, RIPOR1, CALM2,
CCDC70, TAT, RPS12, DDI2, TSSK2, RPL39, GPR32, RAN, NME1, OTOR, CDK16, AFTPH, PKNOX1, DRD4, SPRED2, UBA52, CPN2, KCNK7, GPR63, PSG11, IFT54, MTSS1, FOXL1, IMPG1, GPR135

Down-regulated or lower (300):
XRCC5, CDKL5, ACBD4, GRAP2, CASP10, TAF6L, RPL13A, SHMT1, COMMD4, JPH2, LINC00574, QTGAL, TMC7, MYBPC3, EEF1G, GNRHR, GIT2, PRPF31, FLJ21369, SLC17A4, TEX41, ASF1B, PPIP5K1, RENBP, CIAO1,
KMT2D, DRG2, FLAD1, MTCL2, CERNA1, BMP8A, PRY, PIGL, GFRA3, B3GNT4, CHRNB2, TMCO1, LOC730227, ADAM20, MVK, GOLGA2P5, TSR2, PTGER1, NOX3, HOXC11, ZNF76, MKS1, PPP6R3, TEC, HTR2A,
SMAD9, HMG20B, AOC4P, TTLL5, AFF2, HPCAL4, KCNA10, KIR2DL1, POLR3F, AMBN, SLC5A12, ABCD1, TERT, FAM163A, GPR173, PREX2, SLC28A3, TAS2R13, DPY19L1P1, CACNA1F, IPO9, IL5RA, SLC4A5, MNX1, FAM215A,
GALK2, TAFAZZIN, RPL19, LOC647070, PGP, TAF1, TMEM94, FOXE3, IFT81, COLQ, MAGOH2P, DOLPP1, STK38, EXOSC2, LINC02249, KCNJ5, LENEP, FASLG, ZNF576, TOP3A, SIRT3, PHC3, RPS2, ZNF154, ADRB3,
GBX1, EEF1D, VDAC1, IKZF3, GJA9, HRH3, RALGAPA1, LOC729164, GINS1, DAB1, FOXD2, RPL3, INSRR, KIR3DX1, GPR21, ZNF324B, RPS28, OR2S2, MAP3K19, RAB40A, STAT5B, TSPY1, FAM224A, RNF186, TTLL3,
OCLM, KLHL22, SLC68A1, NUP188, KIR3DL1, TACO1, EFR3B, RUNX2, KLK15, AKAP5, ZNF250, MEPE, CCHCR1, E2F2, SNX29, PTGER3, ART1, WNT8B, LOC100131532, HLA-DOA, RPS17, COX10, LOC400084, ARR3, ADPRH,
MTNR1A, EDEM2, PTPRJ, RIBC2, TEDC2, TGFBRAP1, RPL35A, ZC3H7B, HMGB1, MAN1A2, PKD2L1, GALNT8, RPS19, KPLCE, HAUS5, SLC25A5, JAK3, ABCD2, KSR1, EIF2B5, VPS45, ZNF771, CYB561, AMOT, AMH,
CEND1, L2HGDH, COX11, OR12D2, SLC6A7, SYT12, AJAP1, PCNX2, MTMR8, A4GNT, THOC5, GPX5, PRKAA2, NPFFR1, TTC21B, ZIC4, TPT1, FAABTP, SYP, PHAF1, OR6A2, FGF23, RPL10, LILRA3, CXCR3,
HFE, ZNF221, LDB3, PPP5C, RPL12, NCR1, ADAM7, AOC2, RANBP3, GALR3, IRAK4, STEEP1, EPM2A, NOS1, KRT32, ASIC2, ADRA2B, TNPO2, TDRKH, GNAT2, KCNAB3, DMC1, E2F1, PLCB2, RPS4X,
MED9, TRAIP, SUMO4, ARSF, OR12D3, FOXN3-AS2, SLC66A1, HNF1A, KHK, IL9R, DAPK2, H2BC13, RAB40AL, PCDHB1, CCR4, CD6, HS3ST3B1, MACROH2A2, KCNA2, OR7C2, SFI1, SNRPN, ADH5, LGI2, IDH1,
C3orf36, OR2H1, FGF16, IL22, ATOH1, HIRIP3, AGFG2, CHAT, NEUROD6, TAS2R7, MBOAT7, EPO, CEP41, CYTH4, LILRP2, RBFA, NUP85, GRM1, B4GALT7, FAM76A, SLC6A2, PDE4C, P2RY6, TFDP3, TEX13B,
COX7C, SENP5, HACL2, BRME1, TACR3, PPP6R1, TEDAR, EMC1, DLEC1, ATP6V0A2, TACR2, DNM1, FAM120C, AVPR1B, ZNF384, ARL6IP4, OR1F2P, TROAP, CRMP1, TBC1D2B, ADGRV1, CFAP46, POLA1, CD320, SLC18A1
